Gene list: BRD-K07303502_Arachidonyl trifluoro-methyl ketone_RMGI_6.0_h_80.0_um
Species: Homo sapiens
Database: Harmonizome dataset LINCS L1000 CMAP Signatures of Differentially Expressed Genes for Small Molecules
Set type: small molecule perturbation
Association: gene-small molecule associations by differential expression of gene following small molecule perturbation
Measurement: gene expression by L1000 assay

Increased expression (101):
1060P11.3, ABCA8, ADAM10, ADAMDEC1, AEBP1, AKAP12, AKR1B1, ANXA1, APOC1, ASRGL1, AZGP1, BASP1, BEX4, BHLHE41, C3, CADM1, CASP1, CAST, CCN2, CHL1, CHORDC1, CILP, CITED2, CLEC11A, CLEC2B,
CLU, CPE, CSRP1, CXCL9, DCN, DEPP1, DHRS2, DNAJB1, DNAJB4, DOK5, DUSP1, EAPP, FOS, FOSB, FSTL1, GADD45A, GADD45B, GALC, GAS1, GATA3, GMFG, GRAMD1C, HERPUD1, HSPA6, IER5,
IFI16, IFI27, IGF2BP3, IGHD, IRS2, ITM2A, JCHAIN, KLF4, KLRB1, KYNU, LXN, LY96, MBNL2, MT1E, MT1F, MT1H, MT1HL1, MT1M, MT1X, MT2A, NKG7, NR2F2, PDLIM5, PEG3, PIP,
PLSCR4, PRKACB, PRKAR2B, PTCH1, PTGER4, PTGS1, RAC2, RECK, RGS16, RHOBTB3, SERPINE2, SFRP4, SLC1A1, SLC38A2, SRGN, STAT1, STK10, SULF1, TCEAL9, TIPARP, TMEM47, TNFSF10, TOB1, TRIM36, VNN1,
VWA5A

Decreased expression (35):
SELENBP1, TFF1, MCOLN1, RRBP1, CRLF1, TESC, EFEMP1, RBPMS, SNN, SDC4, AREG, GNAS, TACSTD2, IGFBP2, IMPA2, FGG, RFC3, SDC2, FGFR3, CTSH, LGALS3BP, DDAH2, ATP1B1, KCNJ15, SCNN1A,
PRSS8, PDE8B, DUOX2, CEACAM1, PRMT1, CKB, NR2F6, SFTPB, CD24, LAMA3
